Gene list: Confronts Urinary Pathogens Urothelium GSE135868 1
Species: Mus musculus
Database: Enrichr library RNAseq Automatic GEO Signatures Mouse
Study: GSE135868
Set type: genes differentially expressed between conditions of a GEO RNA-seq study

Up-regulated or higher (250):
1810018F18Rik, 2610021A01Rik, 4921524J17Rik, AF366264, Alg13, Amd2, Ankrd16, Ankrd6, Apoo-ps, Arhgap18, Arid4a, Asb15, Aspm, Atp12a, AW146154, Bcl11b, Bmerb1, Brca2, Cacna1e, Cadm2, Camk4, Caprin2, Ccdc138, Ccng1, Cd46,
Cep95, Cep97, Cfap54, Cfap69, Chrna9, Chrnb3, Clcn3, Clk1, Cmc4, Cnot7, Col27a1, Col4a3, Coq3, Cox20, Cpeb3, Csnk2a1-ps3, Cxcr4, Dbp, Dck, Ddb2, Ddx5, Dio1, Donson, Dsc2, Dus4l,
Efna3, Enpp6, Erich3, Erich5, Esyt3, Fam135a, Fam151b, Fam217a, Fancm, Fasl, Fgf13, Fgf7, Fmo4, Frk, Fyb2, Fzd6, Gab3, Gal3st2c, Gcsam, Gm10033, Gm10509, Gm10941, Gm11407, Gm11839, Gm11841,
Gm12185, Gm12889, Gm13423, Gm13615, Gm14324, Gm14542, Gm15443, Gm15515, Gm15539, Gm15807, Gm15953, Gm16253, Gm20775, GM21958, Gm21983, Gm26931, GM29106, Gm43743, Gm44251, Gm45062, Gm4791, Gm4849, Gm5537, Gm5738, Gm6030,
Gm6198, Gm9115, Gm9522, Gnpda2, Gp6, Gpat2, Gpr137c, Gpr141, Gpr141b, Grip2, Gtf2a1, Hectd2, Hes7, Hmx2, Hnrnph1, Hoxa2, Hoxa3, Hoxd3, Hsf3, Ift70a2, Igha, Ighg2c, Igip, Igkc, Igkv10-96,
Insyn2b, Katnal2, Kbtbd8, Kcnc2, Kcne2, Khdc3, Kiss1, Klf8, Klkb1, Lcorl, Lhx1, Lin7a, Lin9, Lrrc34, Lrrc69, Map6d1, Mc3r, Mfap1a, Mfsd2b, Atr, Mob3c, Msh3, Mss51, mt-Nd4, mt-Nd4l,
Mterf2, Mtfr2, N4bp2l1, Naip1, Naip3, Nap1l3, Nat1, Nobox, Noxred1, Npy6r, Nudt12, Oscar, Oxgr1, Pcdh8, Phf11a, Phf11c, Pif1, Pnma1, Prrg1, Ptpn22, Rassf2, Rbbp8, Rdh18-ps, Rdh19, Rhag,
Rhox4b, Riiad1, Rimbp2, Rnf32, Rnpc3, Rp1, RP23-313J14.7, RP24-235D23.5, Rrh, Rubcnl, Samd7, Sec14l3, Sfmbt2, Six4, Ska2, Slc17a4, Slc17a8, Slc2a4rg-ps, Slc39a2, Slc4a10, Slc4a9, Slitrk2, Smarca2, Smc4, Sowahc,
Srsf5, Srsf7, Strip2, Sult1b1, Svopl, Swt1, Sycp2, Tas1r2, Tbl1xr1, Tcp10b, Tent5c, Tial1, Timm8a2, Tmem132b, Tmem236, Tmem263, Tmem64, Tnfrsf13b, Tph1, Tra2a, Trim17, Trim36, Trim43a, Ttll3, Utp11,
Vps13a, Vsig1, Vwce, Wdr38, Zfp1006, Zfp119a, Zfp317, Zfp322a, Zfp389, Zfp40, Zfp420, Zfp438, Zfp454, Zfp60, Zfp658, Zfp677, Zfp715, Zfp758, Zfp791, Zfp866, Zfp953, Zfp981, Zfp983, Zkscan3, Zmym1

Down-regulated or lower (250):
Lhfpl3 Nherf2 Galnt17 Pdgfra Col4a1 Loxl1 Upk3b Sim2 Trpm5 Col14a1 Rnft2 Srebf2 Jag2 Plec Tril Cdh5 C1qtnf6 3110070M22Rik Asic2 Cldn5 H1f10 Osbpl10 Sncg Col6a3 Itga3
Map6 Serpina3n Tspan17 Clmp Adgrd1 Crispld2 Pecam1 Tead2 Fstl1 Rbfox3 Il33 Trp53i11 Ephb2 Adcy1 Plce1 Ano1 Htr4 Lmtk3 Htra3 Fndc9 Ptger1 Rpsa-ps10 Qsox1 Tbc1d2b Ada
Eml1 Hip1 Parp3 Npas2 Col6a2 P2rx1 Kctd10 Sparc Esrrb C1ra Ripor3 Pdia5 Nxph3 C1qtnf2 Clec11a Ncam1 Fmnl3 Lrfn3 Arhgef10l Trpv6 Ecm1 Gdf7 Hspg2 Pnma8b Emid1
Nid2 Cxcl16 Cdh13 Ushbp1 Scrn1 Nbl1 C1qtnf7 Emcn Chst12 Klb Cenps Col1a2 Col15a1 Piezo1 Daam2 Ahnak2 Slc41a3 Nphs2 Mmp14 C1qtnf1 Casq2 Ptpro Armc6 Dipk1b Cib2
Chpf2 Phospho1 Col5a1 Speg Colec12 Kcnj11 Frmd8 Jak3 LHFP Mmrn2 Pdpn Mical1 Prss57 Tgfbr2 Ehd4 Cxcl14 Dysf Get4 Emilin1 Lrrk1 Tap2 Synpo Lgals9 Fcgbp Inf2
Gm7645 Flt4 Sqle Slc15a4 Dpysl3 Pde2a Tubg2 Sdc3 Emg1 Csmd1 Igfbp3 Pcdhga11 Adamtsl1 Ebna1bp2 Chst1 Hoxc9 Niban2 Ccn3 Wnt9b Tcf7l1 Slc26a10 Nkd1 Epn3 Ltbp1 Klhdc8a
Gsdmc2 Tinagl1 Esam Tubb2a Nos3 Acvrl1 Smoc2 Ptk7 Col8a2 Coxfa4l2 F2r Plvap Ppl H2-Q6 Slit3 Lrp1 Frmpd1 Plxnd1 Dcdc2a Ramp2 Fbln7 Hsd11b1 Bace2 Pdgfrb Tnfaip2
Upk2 Vstm4 Nes Crb2 Wnt7b Ntng2 Fdps Lamc3 Lipg Slc12a4 Ptpru Megf6 Gngt2 Art4 Fkbp10 Fndc1 Ppp1r12c Prss53 Ust Islr Col1a1 Mfge8 Vim Rftn1 Grk5
Srebf1 Kirrel1 Rspo3 Pak6 Kcng2 Tspan9 Ddi2 Actr3b Mmp3 Kcna6 Pcsk6 Notch4 Tpgs2 Tie1 Galnt10 Tnc Nacad Tm4sf1 Apol9b Notch3 Adgra1 Tpst1 Polr3h Timp1 Rab31
Sema3f Rin1 Cavin3 Scube1 Adora1 Kcnd3 Man1c1 Mark1 Matn2 Itpr3 Kifc3 Tnxb Ttc22 Ifitm3 Gng11 Eng Podxl Dchs1 Col4a2 Homer3 Sema3g Lrrc17 Cpt1c Gale Angpt2
